Gene set: CPC006 SKMEL1 6H-trichostatin a-10.0
Species: Homo sapiens
Database: Enrichr library LINCS L1000 Chem Pert
Set type: genes differentially expressed after treatment with a drug or compound
Resource: https://clue.io/

Up-regulated or higher (91):
- ABCE1 (ATP binding cassette subfamily E member 1)
- ACKR4 (atypical chemokine receptor 4)
- ADAMTS7 (ADAM metallopeptidase with thrombospondin type 1 motif 7)
- ADAMTS8 (ADAM metallopeptidase with thrombospondin type 1 motif 8)
- AGRN (agrin)
- AIF1 (allograft inflammatory factor 1)
- AKR1C1 (aldo-keto reductase family 1 member C1)
- AOC4P (amine oxidase copper containing 4, pseudogene)
- APBA1 (amyloid beta precursor protein binding family A member 1)
- ARFGAP1 (ARF GTPase activating protein 1)
- ARIH1 (ariadne RBR E3 ubiquitin protein ligase 1)
- ARL4C (ARF like GTPase 4C)
- ATPAF2 (ATP synthase mitochondrial F1 complex assembly factor 2)
- ATXN2L (ataxin 2 like)
- BCLAF1 (BCL2 associated transcription factor 1)
- BEX4 (brain expressed X-linked 4)
- BICC1 (BicC family RNA binding protein 1)
- BMP10 (bone morphogenetic protein 10)
- C1orf35 (chromosome 1 open reading frame 35)
- CA6 (carbonic anhydrase 6)
- CAB39 (calcium binding protein 39)
- CCDC22 (CCC complex scaffolding subunit CCDC22)
- CCDC91 (coiled-coil domain containing 91)
- CD68 (CD68 molecule)
- CD80 (CD80 molecule)
- CDK13 (cyclin dependent kinase 13)
- CENPE (centromere protein E)
- CEP85 (centrosomal protein 85)
- CHERP (calcium homeostasis endoplasmic reticulum protein)
- CHKB (choline kinase beta)
- CLDN15 (claudin 15)
- CMPK1 (cytidine/uridine monophosphate kinase 1)
- CNOT3 (CCR4-NOT transcription complex subunit 3)
- CNOT8 (CCR4-NOT transcription complex subunit 8)
- COQ8A (coenzyme Q8A)
- CPN2 (carboxypeptidase N subunit 2)
- CREBBP (CREB binding lysine acetyltransferase)
- CRHR1 (corticotropin releasing hormone receptor 1)
- CRYGA (crystallin gamma A)
- CRYGC (crystallin gamma C)
- CSNK1A1 (casein kinase 1 alpha 1)
- CTAG2 (cancer/testis antigen 2)
- CYSLTR2 (cysteinyl leukotriene receptor 2)
- DBR1 (debranching RNA lariats 1)
- DHRS12 (dehydrogenase/reductase 12)
- DKC1 (dyskerin pseudouridine synthase 1)
- DKFZP434A062 (uncharacterized LOC26102)
- DLEC1 (DLEC1 cilia and flagella associated protein)
- DMWD (DM1 locus, WD repeat containing)
- DNAL4 (dynein axonemal light chain 4)
- EFNB2 (ephrin B2)
- EHD2 (EH domain containing 2)
- EIF3B (eukaryotic translation initiation factor 3 subunit B)
- EPOR (erythropoietin receptor)
- ETS2 (ETS proto-oncogene 2, transcription factor)
- GATA3 (GATA binding protein 3)
- GBE1 (1,4-alpha-glucan branching enzyme 1)
- GNAI3 (G protein subunit alpha i3)
- H2BC11 (H2B clustered histone 11)
- H2BC8 (H2B clustered histone 8)
- HERC6 (HECT and RLD domain containing E3 ubiquitin protein ligase family member 6)
- HSD17B10 (hydroxysteroid 17-beta dehydrogenase 10)
- IFI44L (interferon induced protein 44 like)
- IGFBP1 (insulin like growth factor binding protein 1)
- IL27RA (interleukin 27 receptor subunit alpha)
- ITGB3 (integrin subunit beta 3)
- KPLCE (KPRP N-terminal and LCE C-terminal like protein)
- LAMP5 (lysosome associated membrane protein 5)
- MAP3K4 (mitogen-activated protein kinase kinase kinase 4)
- NCK1 (NCK adaptor protein 1)
- NPM1 (nucleophosmin 1)
- NR2F6 (nuclear receptor subfamily 2 group F member 6)
- NRG1 (neuregulin 1)
- PHGDH (phosphoglycerate dehydrogenase)
- PIK3R4 (phosphoinositide-3-kinase regulatory subunit 4)
- PNLIPRP2 (pancreatic lipase related protein 2 (gene/pseudogene))
- PRY (PTPN13 like Y-linked)
- PSMF1 (proteasome inhibitor subunit 1)
- RAD51C (RAD51 paralog C)
- RASGRF1 (Ras protein specific guanine nucleotide releasing factor 1)
- RB1 (RB transcriptional corepressor 1)
- SLC5A6 (solute carrier family 5 member 6)
- STAMBP (STAM binding protein)
- TAF7L (TATA-box binding protein associated factor 7 like)
- TEDC2 (tubulin epsilon and delta complex 2)
- TGM2 (transglutaminase 2)
- TRAK2 (trafficking kinesin protein 2)
- TSR3 (TSR3 ribosome maturation factor)
- YME1L1 (YME1 like 1 ATPase)
- ZNF821 (zinc finger protein 821)
- ZNF862 (zinc finger protein 862)

Down-regulated or lower (86):
- TRMT5 (tRNA methyltransferase 5)
- ZW10 (zw10 kinetochore protein)
- AMD1 (adenosylmethionine decarboxylase 1)
- AKT3 (AKT serine/threonine kinase 3)
- EIF4A1 (eukaryotic translation initiation factor 4A1)
- KRT5 (keratin 5)
- DNAJC4 (DnaJ heat shock protein family (Hsp40) member C4)
- ALX3 (ALX homeobox 3)
- KCND3 (potassium voltage-gated channel subfamily D member 3)
- GNA11 (G protein subunit alpha 11)
- JPT2 (Jupiter microtubule associated homolog 2)
- PKLR (pyruvate kinase L/R)
- MAP2K3 (mitogen-activated protein kinase kinase 3)
- ABCB6 (ATP binding cassette subfamily B member 6 (LAN blood group))
- ADD3 (adducin 3)
- PSMC6 (proteasome 26S subunit, ATPase 6)
- CDKN1C (cyclin dependent kinase inhibitor 1C)
- DUSP26 (dual specificity phosphatase 26)
- RRAGA (Ras related GTP binding A)
- CEND1 (cell cycle exit and neuronal differentiation 1)
- LOC100508797
- IFNA2 (interferon alpha 2)
- ZSCAN18 (zinc finger and SCAN domain containing 18)
- PTK2B (protein tyrosine kinase 2 beta)
- PTMA (prothymosin alpha)
- SIRT5 (sirtuin 5)
- MTDH (metadherin)
- ASAP2 (ArfGAP with SH3 domain, ankyrin repeat and PH domain 2)
- ZNHIT2 (zinc finger HIT-type containing 2)
- CCHCR1 (coiled-coil alpha-helical rod protein 1)
- ZNF787 (zinc finger protein 787)
- SLF2 (SMC5/6 complex localization factor 2)
- ACSL5 (acyl-CoA synthetase long chain family member 5)
- HNRNPH2 (heterogeneous nuclear ribonucleoprotein H2)
- CDC14B (cell division cycle 14B)
- SIGLEC8 (sialic acid binding Ig like lectin 8)
- BRD3OS (BRD3 opposite strand)
- MAPRE3 (microtubule associated protein RP/EB family member 3)
- SH3BP5 (SH3 domain binding protein 5)
- CAPZA2 (capping actin protein of muscle Z-line subunit alpha 2)
- ZNHIT3 (zinc finger HIT-type containing 3)
- SNTB2 (syntrophin beta 2)
- MAB21L1 (mab-21 like 1)
- WASF3 (WASP family member 3)
- TBC1D9 (TBC1 domain family member 9)
- PCM1 (pericentriolar material 1)
- OPLAH (5-oxoprolinase, ATP-hydrolysing)
- SGF29 (SAGA complex associated factor 29)
- APMAP (adipocyte plasma membrane associated protein)
- ZSCAN2 (zinc finger and SCAN domain containing 2)
- HTR3A (5-hydroxytryptamine receptor 3A)
- RBMX (RNA binding motif protein X-linked)
- ARHGAP28 (Rho GTPase activating protein 28)
- SMYD3 (SET and MYND domain containing 3)
- ZNF79 (zinc finger protein 79)
- OGT (O-linked N-acetylglucosamine (GlcNAc) transferase)
- ZNF783 (zinc finger protein 783)
- HAO1 (hydroxyacid oxidase 1)
- SPICE1 (spindle and centriole associated protein 1)
- ABCD3 (ATP binding cassette subfamily D member 3)
- DSG2 (desmoglein 2)
- PIN1 (peptidylprolyl cis/trans isomerase, NIMA-interacting 1)
- PRDX6 (peroxiredoxin 6)
- REEP4 (receptor accessory protein 4)
- CCNC (cyclin C)
- ACVR1 (activin A receptor type 1)
- NPR2 (natriuretic peptide receptor 2)
- XPO7 (exportin 7)
- GNG11 (G protein subunit gamma 11)
- DNAI2 (dynein axonemal intermediate chain 2)
- DPYD (dihydropyrimidine dehydrogenase)
- GJD2 (gap junction protein delta 2)
- LHX2 (LIM homeobox 2)
- CRCP (CGRP receptor component)
- NALF2 (NALCN channel auxiliary factor 2)
- ESR1 (estrogen receptor 1)
- DOCK6 (dedicator of cytokinesis 6)
- HOXB8 (homeobox B8)
- LYRM1 (LYR motif containing 1)
- HUS1 (HUS1 checkpoint clamp component)
- CHD5 (chromodomain helicase DNA binding protein 5)
- LINC01565 (long independently transcribed non-coding RNA 1565)
- CHEK1 (checkpoint kinase 1)
- B4GALT7 (beta-1,4-galactosyltransferase 7)
- ZNHIT6 (zinc finger HIT-type containing 6)
- DMAC2L (distal membrane arm assembly component 2 like)
